Organism: Homo sapiens
Source: Harmonizome dataset Tahoe Therapeutics Tahoe 100M Perturbation Atlas
Set type: drug perturbation
Association: gene-drug perturbation associations by differential expression of gene following drug perturbation
Measurement: gene expression by RNA-seq

Increased expression (100):
- AKAP12 (A-kinase anchoring protein 12)
- DPH6 (diphthamine biosynthesis 6)
- PLAT (plasminogen activator, tissue type)
- VMP1 (vacuole membrane protein 1)
- FAM13A (family with sequence similarity 13 member A)
- GBE1 (1,4-alpha-glucan branching enzyme 1)
- FNDC3B (fibronectin type III domain containing 3B)
- ITPRID2 (ITPR interacting domain containing 2)
- STC1 (stanniocalcin 1)
- MEF2A (myocyte enhancer factor 2A)
- ZBTB20 (zinc finger and BTB domain containing 20)
- P4HA1 (prolyl 4-hydroxylase subunit alpha 1)
- PSD3 (pleckstrin and Sec7 domain containing 3)
- TENT5A (terminal nucleotidyltransferase 5A)
- DST (dystonin)
- PRKD1 (protein kinase D1)
- GPC5 (glypican 5)
- BAZ2B (bromodomain adjacent to zinc finger domain 2B)
- ENPP2 (ectonucleotide pyrophosphatase/phosphodiesterase 2)
- SLC25A37 (solute carrier family 25 member 37)
- IGFBP3 (insulin like growth factor binding protein 3)
- NGLY1 (N-glycanase 1)
- IGFBP5 (insulin like growth factor binding protein 5)
- ADARB1 (adenosine deaminase RNA specific B1)
- CADM1 (cell adhesion molecule 1)
- SMAD3 (SMAD family member 3)
- LIMCH1 (LIM and calponin homology domains 1)
- ATRNL1 (attractin like 1)
- PRKRIP1 (PRKR interacting protein 1)
- PITPNC1 (phosphatidylinositol transfer protein cytoplasmic 1)
- ATM (ATM serine/threonine kinase)
- VEGFA (vascular endothelial growth factor A)
- AHR (aryl hydrocarbon receptor)
- CEMIP (cell migration inducing hyaluronidase 1)
- CRYBG3 (crystallin beta-gamma domain containing 3)
- ZCCHC7 (zinc finger CCHC-type containing 7)
- MACF1 (microtubule actin crosslinking factor 1)
- MBD5 (methyl-CpG binding domain protein 5)
- GULP1 (GULP PTB domain containing engulfment adaptor 1)
- CALD1 (caldesmon 1)
- PTPRD (protein tyrosine phosphatase receptor type D)
- ROBO2 (roundabout guidance receptor 2)
- ITGA2 (integrin subunit alpha 2)
- ERRFI1 (ERBB receptor feedback inhibitor 1)
- MINDY2 (MINDY lysine 48 deubiquitinase 2)
- PLEKHA2 (pleckstrin homology domain containing A2)
- PHC3 (polyhomeotic homolog 3)
- RAD51B (RAD51 paralog B)
- NFAT5 (nuclear factor of activated T cells 5)
- RUNX1 (RUNX family transcription factor 1)
- RBMS1 (RNA binding motif single stranded interacting protein 1)
- FNDC3A (fibronectin type III domain containing 3A)
- HILPDA (hypoxia inducible lipid droplet associated)
- CTNNB1 (catenin beta 1)
- ANTXR1 (ANTXR cell adhesion molecule 1)
- PPFIBP1 (PPFIB scaffold protein 1)
- CD55 (CD55 molecule (Cromer blood group))
- ELL2 (elongation factor for RNA polymerase II 2)
- KIAA1217 (KIAA1217)
- RAB1A (RAB1A, member RAS oncogene family)
- TANC2 (tetratricopeptide repeat, ankyrin repeat and coiled-coil containing 2)
- N4BP2L2 (NEDD4 binding protein 2 like 2)
- CAMKMT (calmodulin-lysine N-methyltransferase)
- KCTD16 (potassium channel tetramerization domain containing 16)
- AKAP9 (A-kinase anchoring protein 9)
- PLOD2 (procollagen-lysine,2-oxoglutarate 5-dioxygenase 2)
- SNX13 (sorting nexin 13)
- SBF2 (SET binding factor 2)
- SDCCAG8 (SHH signaling and ciliogenesis regulator SDCCAG8)
- PAG1 (phosphoprotein membrane anchor with glycosphingolipid microdomains 1)
- GNPDA1 (glucosamine-6-phosphate deaminase 1)
- RAB6A (RAB6A, member RAS oncogene family)
- EXT1 (exostosin glycosyltransferase 1)
- AGAP1 (ArfGAP with GTPase domain, ankyrin repeat and PH domain 1)
- STXBP5 (syntaxin binding protein 5)
- SMYD3 (SET and MYND domain containing 3)
- RPS6KA3 (ribosomal protein S6 kinase A3)
- ZXDC (ZXD family zinc finger C)
- CPED1 (cadherin like and PC-esterase domain containing 1)
- BPTF (bromodomain PHD finger transcription factor)
- MBTD1 (mbt domain containing 1)
- NPAS2 (neuronal PAS domain protein 2)
- PALM2AKAP2 (PALM2 and AKAP2 fusion)
- BNIP3 (BCL2 interacting protein 3)
- PGK1 (phosphoglycerate kinase 1)
- LINGO2 (leucine rich repeat and Ig domain containing 2)
- ZMIZ1 (zinc finger MIZ-type containing 1)
- TIMP3 (TIMP metallopeptidase inhibitor 3)
- RPL34 (ribosomal protein L34)
- SMC5 (structural maintenance of chromosomes 5)
- SKIC3 (SKI3 subunit of superkiller complex)
- ANGPTL4 (angiopoietin like 4)
- IRF2BP2 (interferon regulatory factor 2 binding protein 2)
- NES (nestin)
- NBPF15 (NBPF member 15)
- VPS13C (vacuolar protein sorting 13 homolog C)
- GCC2 (GRIP and coiled-coil domain containing 2)
- FLT1 (fms related receptor tyrosine kinase 1)
- HDAC8 (histone deacetylase 8)
- EEA1 (early endosome antigen 1)

Decreased expression (100):
DDX1, HSP90AB1, LPIN1, SYT1, PTMA, COL1A1, HSP90AA1, HSP90B1, VIM, HNRNPA2B1, HSPA5, AHNAK, LSAMP, SSBP2, NCAM2, CADM2, COL3A1, LMNA, CENPF, NALF1, HELZ, GNAS, POTEF, DDX5, TOP2A,
NRG1, MAP1B, AOPEP, HMGB2, NUCKS1, PCBP2, HNRNPC, USP3, UNC5C, ACTG1, TCF7L2, RPS27A, NAMPT, ENAH, KMT2C, PPM1D, SCN9A, ARL6IP1, PDIA3, TBL1XR1, SEPTIN7, TRIB2, ACSL3, MEIS2, FMN1,
TPST1, P4HB, MAN1A1, QKI, PLPP1, XRCC5, DYNC1H1, SPAG9, FOXK2, RPL23, CDH10, PTK2, NRP1, ARID1B, PTPRK, LRFN5, UBC, AUTS2, WAC, PRKCA, YWHAZ, RUNX1T1, SMG7, TMSB10, RNF213,
KMT2E, EEF2, RYBP, MMP2, MATR3, CCND1, HNRNPU, RBMS3, JPT1, EIF3A, PPP2R2A, ADAM9, USP9X, TPT1, SLC38A2, TLK2, MAPK6, NOP58, ADAR, CHD4, HAND2, LGR5, ZMYM2, HNRNPH1, MAP4

Gene set: Bexarotene_CHP-212
Bexarotene perturbation in CHP-212 cell line (Tahoe Therapeutics)
